# MROH6

Organism: Homo sapiens
Source: Harmonizome dataset CM4AI KOLF21J CRISPRi Gene Perturbation Atlas
Set type: gene perturbation
Association: gene-gene perturbation associations by differential expression of gene A following perturbation of gene B
Measurement: gene expression by RNA-seq

maestro heat-like repeat family member 6.  (NCBI Entrez Gene Database, 642475)

Increased expression (277):
IRF8, NAPSA, GCLC, SACK1A, GPR52, DUXB, SCN2B, SLC35G6, HGD, SOX14, SSTR1, HORMAD1, TBX15, SRMS, LY86, CLDN2, PTPRC, NKX2-2, PCDHA2, ELAVL4, SYCP2, NTRK1, SIX3, TMEM212, HLX,
FOLR1, ABCC9, CXorf65, SKOR2, TMEM71, ARPP21, OR7A17, MROH6, CLEC5A, TMEM121, MISP, MUC20, LBX2, TBATA, CORO6, MYO1A, GUCY2D, NCKAP1L, CCL5, AP3D1, ASB12, RSPO1, TLX2, SSTR3, CCL3L3,
MFAP1, MFAP5, NUGGC, SPATA31C2, ADAMTSL5, RNF133, CLEC3A, LOC124906892, SQOR, PHF24, IRAG2, ALDOB, OR10H5, YIPF7, MCHR2, ROPN1L, ASB11, TAF9B, TBC1D3B, ABCC11, STING1, H1-0, SPATA31F3, ZC3H11C, FAM237A,
CIMAP1C, GREP1, GLYATL1B, TERB1, AJM1, CFAP119, TOMT, TMEM275, SMIM41, HSPA6, SPATA22, CDSN, EXOC3L4, TMEM179, MYOC, TBX3, LOC124903317, MIA, GZMM, CBLN2, GOLGA6L4, JAGN1, THPO, CDKN2C, CDKN2A,
UGT2B4, ZNF705A, CSAG3, DLK2, NPIPB8, PNPLA1, FGFBP1, FAM131C, FMR1NB, C7, SAA2, ATP2B3, DAO, GALR3, HRCT1, TAT, AGXT2, CLCA1, OR56B4, FGF17, DRD5, ERCC4, ABCA13, APOL1, CHAT,
CETP, TEX36, TMPRSS12, ALLC, LRRC31, MSLN, IL1B, ABCD2, ISL1, CARD9, C5AR2, SLC6A13, SERPINB11, CLDN34, FBXO39, EBF2, CCL27, EPB41L4B, RGS11, LCT, KCNS1, IL21R, INHA, PRR15L, AGR2,
CALML6, SPATA3, FAM177B, WFDC6, ZMYND10, HSF4, DNAH10, CATIP, TGM3, FGF3, RNASE6, FKBP1C, FAM81B, CLEC18B, GBX2, SKA2, CTAG2, SPDEF, FAM167A, MB, VCX, CPLX3, HOXA10, RPEL1, TNFSF9,
HIC1, PRDM1, TECTB, GOLGA8T, SLN, DSPP, MYADML2, SIGLEC11, CTXN2, TAS2R46, FSHR, SLX1A, TGM4, KLK3, SST, STOML3, ZNF648, SLC38A8, MAFA, SLC25A34, FCGR3A, R3HDML, PITX3, TEX35, KCTD19,
DCC, ABCD1, RPL39L, ZCCHC2, BICRA, PLA2G4C, HCN1, TULP4, COX17, PEF1, TLL1, MARK1, EID3, KMT2C, ITPR3, ATP7B, MRPL27, TRIM58, DEPTOR, FADS6, TRPV5, SOX4, DFFA, ERVMER34-1, LAD1,
TXNDC16, FBXW7, FAM81A, ZNF770, ZDHHC15, CYP2S1, YAE1, STAMBPL1, GPR22, CYP2R1, SCARB2, MIF, TBC1D15, MARCHF9, PSMG3, MACF1, AMOTL1, GPX8, KIAA0586, STMN2, FHAD1, MEA1, DGKD, FBXO2, ANKRD18A,
SACK1E, BMP7, DTNA, H4C1, CORO1B, MAD2L1BP, PLXDC1, PTPRE, HEATR5A, TMEM94, PTN, SART1, ETF1, TRA2B, ALKAL2, PREB, VPS26A, GPX1, TRPA1, PSEN1, PRPF31, ZCCHC18, SACK1F, CIROZ, ARPC5,
MYOF, MRPS9

Decreased expression (139):
PLAAT4, ISOC1, AZIN2, CALD1, ZNF23, SREK1, AIG1, XPO7, SETD4, PANO1, UNC5CL, SEPHS1, EPHX4, CERKL, EFCAB9, FAM240A, MYH15, TMEM233, FNDC1, ROM1, TSGA10IP, FGF23, CORIN, IKBKB, BMP8B,
FABP12, TBX10, MYEOV, PCDHGA9, SDS, ROPN1B, TTLL13, SHISA8, P2RX1, NMBR, SIGLEC15, GOLGA8M, FCER1G, TRADD, NOA1, P2RX5, EIF2AK4, DIRAS1, BCR, KCTD5, INSL6, TLCD2, TNS1-AS1, C6orf120, BICDL1,
HERC2, CYP2C8, LDHAL6A, HIVEP2, TUBGCP6, MSTO1, OTX2, DRICH1, ANKZF1, BCCIP, GALNT17, TANGO6, KARS1, NODAL, KCNMA1, IL1RAP, RECQL, LRRTM1, KLF4, LNX1, VWA8, SLC36A1, CHRAC1, PNMA1, LRRC38,
GAB3, PPP1R14C, GYPC, NIPBL, PREX2, PAM16, PTPRJ, AZIN1, LSM1, SPON2, GLYATL2, PIGN, AUP1, CXCL3, ATP6V1G1, SMIM36, PRKD1, FAM228B, TOPBP1, PRKCG, MITD1, CD200R1L, EDC4, TAF6, ASMT,
LEF1, SPTBN5, CNGA4, CD59, ELP5, MPI, ZNF785, PTCHD4, EEF1G, PUM3, LMTK1, SNX13, ZNF574, GCSH, MRPL17, B3GALT1, FHOD3, PI4KB, INSIG2, WDR83OS, GNRHR, ATF4, TUBE1, DDX21, LDHA,
SUV39H1, PGAP6, RPRD2, LRRTM3, DCAF16, TMEM38B, EFNB2, MRPS7, MPDZ, SLC14A1, AMZ1, FIGNL1, NSA2, CNST
